Organism: Homo sapiens
Source: Enrichr library Proteomics Drug Atlas 2023
Set type: proteins whose abundance changes after treatment with a compound
Resource: https://www.nature.com/articles/s41587-022-01539-0

Up-regulated or higher (145):
ARHGEF10L ARHGEF3 COQ10B SPATA2 GSTA1 AMOTL1 ATXN7L3B NOTCH3 NDOR1 PLIN2 UBQLN4 ADGRV1 TJP3 LCORL FURIN SATB2 ANKRD13C TFDP2 PPIL2 ADAM19 PGPEP1 RHBDF1 STK35 CLDN3 NBPF20
PIGW PTBP2 NDFIP1 CEP57 MMP14 DUSP6 USP53 MAST2 CDC42SE2 TFCP2L1 ANGPTL4 CYP1A1 PPP1R18 MARK4 PTPRF TDG EIF4EBP2 CCNL1 GRB7 MAP3K1 RITA1 IFIT1 ZMAT3 B3GNT2 SYTL4
FSD1L SPRED2 VSNL1 TACSTD2 SLC2A13 DNAH9 MED10 DOCK11 KPNA5 FOXC1 CREBZF PIEZO2 INO80B VDR ORC1 BAZ2B PDIK1L CCNL2 GDF15 SPIN2B MAN1A1 CDC14A DUSP4 KLF13 CSNK1G2
IGF1R F2RL1 FRRS1 CDK11A PLAUR CLK4 ZBTB38 SH3BP2 PLEKHA8 ACSL5 ZNF594 KDM5B HBA1 PTPRD COA5 ERN1 ISL2 CTTNBP2 HACD1 BUD23 SCN11A PDCD4 DYNLT3 PAFAH1B2 SESTD1
IGFBP3 GAS6 DLG5 B3GNT3 HSH2D RAB19 GATA2 ANKRD12 SENP7 SPRTN CASP9 CRY2 STOML1 CRBN TIPE1 KMT5B MARCKSL1 OASL ZNF503 PTRHD1 CLK1 HGH1 MOCS1 SAP30BP EPHX4
TNS2 CTHRC1 SLC16A6 KDM3A PSIP1 G2E3 PCMTD2 TRIAP1 GRAMD2B MKNK2 PIK3AP1 ASB8 TESK1 IRF2BPL DSC2 DRC4 TMEM63B CEMIP MDM2 CASTOR2

Down-regulated or lower (145):
ABRAXAS1, ADAM22, ADCK5, ADCY10, AJUBA, ARHGAP23, ARHGAP29, ARHGAP44, ARL6IP4, ASPHD2, ATF6B, ATG2B, AXL, AZGP1, AZI2, B2M, BCAM, BCAR3, BCL2L1, BDNF, BOK, BRMS1, CADPS, CAV1, CCDC14,
CCN1, CCND1, CENPH, CHST3, CLU, CNN3, COL12A1, COL1A1, CPA4, CPN1, CRIM1, CSRP2, CST6, CTNNAL1, CUEDC2, D2HGDH, DCHS2, DDX60L, DENND2D, DGKE, DOP1A, DUOX1, DUSP5, ELFN1, F3,
FBXO5, FHL2, GAS2L3, GGACT, GLI2, GLUL, HIPK1, HSCB, IFT38, IGFBP6, IRS2, ITGB8, KHDC4, KLHL21, KMT2B, KMT2C, KPTN, LAMB2, LDLR, MAFF, MAFK, MCAM, MCOLN2, MERTK, MFGE8,
MITD1, MOB2, MPRIP, MRAS, MSLN, MT2A, MTA1, NCKAP1L, NF1, NKAP, NPTXR, NR1D1, NRBP2, OGFOD3, OPA3, PAM, PAWR, PDLIM2, PEX2, PGGT1B, PHLDA3, PHLPP2, PKD2, PLD6, PMF1,
PROSER2, RARG, RBM45, RGS12, RHOD, RND3, RNF130, RNF6, RPL26, RUBCN, SAPCD2, SDCCAG8, SEMA7A, SETD9, SLC10A4, SLC1A3, SLC2A3, SLC35A3, SLC35F3, SLC44A1, SMO, SNRPD1, SRGAP1, STEAP3, SUSD2,
SYTL3, TAGLN, TAX1BP3, TBC1D30, TK1, TMEM120B, TMEM200A, TPCN1, TRAF3, TRIM68, TRIML2, TTC14, TTLL4, USPL1, VSIR, ZBTB4, ZDHHC21, ZFYVE19, ZNF185, ZNF587B

Gene list: Baricitinib
